Organism: Mus musculus (genes given as human orthologs)
Source: ChEA3 benchmark signatures
Content: genes that go down after a single transcription factor is knocked out, knocked down or overexpressed (GEO study)

Genes (224):
PTP4A3, HMGCL, PTPRCAP, RPL13, RPS2, RAN, PLA2G12A, BCAT2, NBEAL2, JUND, UQCRH, PTPA, TMEM14C, ATP5MK, ANXA2, PSMA2, CKAP5, CLIC1, EIF1, ATOX1, USE1, POMP, ARL2BP, POLR2G, YWHAZ,
SF3B5, NDUFB8, SMU1, CD8B, UQCRC1, NDUFA9, LGALS1, CALM3, MYL12B, RNASEK, CDKN2D, RAMP1, MED27, SEPTIN9, RPS5, SYF2, AKR1A1, RPL19, MAP4K2, ATG12, ACP5, AKT1, ATP6V0C, NUP54, MIEN1,
RPL13A, FAM107B, CD4, IMP3, RNF167, EEF2, EEF1A1, GTF2B, TRBV1, TRPV2, SEC13, GTF2H4, UQCRQ, EIF3G, RBM8A, NDUFA7, SIN3B, TKT, ABLIM1, TRADD, DDX54, CTSL, BANF1, IFI27, SEC61B,
SF3A3, SFT2D1, KRT8, ARHGAP45, SDHD, MIF4GD, RUVBL2, ANP32B, AAMP, LSP1, RPL41, MAST3, ATP5IF1, RPS23, MYL12A, PNKP, CD2, GAPDH, RPL28, SLA, PSMB8, SNRNP25, SSNA1, HAT1, TMEM160,
NDUFB6, COX6A1, CRNKL1, MSRB1, NNT, HACL2, PGK1, DDX39B, RPL8, FNTA, BUB3, YBX1, TUBA1B, POLR2F, HNRNPM, BROX, LYPLA2, SRSF2, DSCAML1, OGFR, NANS, RPL6, TOP2A, OS9, SELENOT,
CDCA8, ARL6IP1, SEM1, HNRNPL, ATP5F1E, ECHS1, ANXA6, GNB2, RNPS1, ALYREF, EIF3D, CLK1, ARHGEF1, NUCLEOLIN, SMARCA4, NPC2, DAP3, PSMD9, USP3, PSMB3, SSRP1, CDC20, HCLS1, NSMCE1, RPS7,
C12orf57, MCM7, FBL, TXNL4A, PUF60, CCND3, TUBA1C, FERMT3, ATP6V0E1, NOP10, PKM, SNRPD2, PSMA5, GGA1, RPL36, CLK3, PNRC2, RPL18, PDHB, AKT2, PRPF31, CD8A, LSM4, RASAL3, DBNL,
ENDOU, CSNK1G2, RPL3, TIMM13, RPL34, CD27, PPP2R5D, SNRPG, PSMD4, UQCR11, DGKA, RAB24, TRPC4AP, CDK1, UBE2S, RPS11, CRIP1, CCT7, PPDPF, NDUFA11, UQCR10, RPS28, TLE5, CORO1A, ELOB,
MRPL27, PSMB10, SARAF, SMDT1, ATP5PO, IDH2, IRAG2, MNS1, CYBA, PSME3IP1, NDUFB9, CFL1, PSMA6, TMEM223, CDC37, CSTB, LY6D, ARHGDIA, STOML2, RCC2, NRDC, SNRPB, S100A13, HAUS3

Experiment: IKZF1 MUT MOUSE GSE2501 CREEDSID GENE 1730 DOWN
